Signature: FIBRONECTIN
Species: Homo sapiens
Database: PTMsigDB
Category: sites that change under a treatment, curated by PhosphoSitePlus

Proteins with sites that go up (5):
- AKT1 (AKT serine/threonine kinase 1): S473 up; PMID 10716737, 11331582, 16397245, 11956329
- MAPK1 (mitogen-activated protein kinase 1): T185 up; Y187 up; PMID 15866871, 20145126
- MAPK3 (mitogen-activated protein kinase 3): T202 up; Y204 up; PMID 15866871, 20145126
- PTK2 (protein tyrosine kinase 2): Y397 up; Y576 up; Y577 up; Y861 up; PMID 14512423, 15800067, 15598735, 12960434, 8051157, 19029090 and 9 more
- SRC (SRC proto-oncogene, non-receptor tyrosine kinase): Y419 up; PMID 14720123, 16331263, 20145126
